Genes Up-Regulated In Human Asymptomatic HD BA9 Vs HD Caudate GSE129473
Mus musculus, Enrichr library HDSigDB Mouse 2021

Study: GSE129473
Set type: gene signatures collected for Huntington's disease research
Resource: https://www.hdinhd.org/

Genes (746):
Tm6sf1, C1ql3, Lcn15, Mtcl1, Nrxn1, Usp43, Fam162b, Aak1, Tnni3k, Xylt1, Slitrk1, Sc5d, Rgs4, Il12rb2, Kcnk9, Elovl6, Aatk, Sp8, Abcg8, Ahrr, Agrn, Bmp3, Cartpt, Kcnc3, Mapk8,
Cd6, Strip1, Lrrk1, Plcxd3, Efhd2, Rhbdl3, Gng2, Qtman, Dnajc5g, Sdr16c5, Srrm4, Rab33a, Limk1, Sin3b, Cacnb3, Grm1, Asb2, Krt81, Sec14l5, Ccdc3, Tyrp1, Calhm1, Vipr2, Islr, Fxyd7,
Slc6a17, Chrd, Hr, Chd5, Diras2, Depdc5, Ahnak2, Ptpru, Cabyr, Ube2ql1, Tc2n, Chst1, Ctxn3, Snap91, Tshz2, Arl15, Plekhd1, Dpp4, C2cd4c, Rims3, Ppl, Rims1, Plg, Ankrd24, Kcnh5,
Kng2, Syp, Emx1, Amph, Rtn3, Kcnj9, Bicdl1, Afp, Lrrc4, Met, Syt1, Cngb1, Aacs, Eml6, Cxxc5, Hcn1, Gpr153, Slc60a1, Trhde, Opcml, Ldb2, Msmo1, Kcnmb4, Elavl4, Kcns2,
Vwa3a, Chrna2, Osbpl10, Dnm1, Rasl11b, Shd, Kalrn, Neurl1b, Pcsk1, Clmp, Madd, Kcnc4, Lrrc2, Chga, Cfap52, Pank1, Pkd1, Nell1, Ap3b2, Cpne7, Adra1d, Rtkn2, Baiap2l2, Elavl2, Gal,
Prss3l, Sbf1, Grk2, Atp8b1, Adra2a, Fgf5, Ank1, Dact3, Cyp26b1, Stmn2, Ranbp17, Pknox2, Grip2, Ntng1, Tmc3, Neurod6, Panx2, Mkx, Flt3, Trim54, Nek2, Ros1, Cnrip1, Osbpl1a, Serpini1,
Mef2c, Mtx2, Mb21d2, Nrxn2, Prcd, Asxl3, Rusc1, Cnih3, Sytl2, Hspb3, Emilin3, Chn1, Pwwp3b, Cpeb3, Prss12, Nsmf, Cdrt4, Zfhx2, Syt13, Gdf7, Sh3gl2, Enc1, Plxna1, Col5a2, Cbln2,
Creg2, Tnnt2, Tfr2, Grm2, Pex5l, Adap1, Hdgfl1, Fut1, Efna5, Sema7a, Hnf4a, Nectin1, Srgap3, Arhgef3, Kcnc2, Tafa1, Il1rapl2, Mroh1, Atp6v1g2, Lcn8, Tro, Nefh, Dbndd1, Klk5, Ggt7,
Pls1, Creb3l1, Trim36, Pcdh7, Pah, Nptx1, Kcnk12, Arhgef28, Slc6a7, Sh2d3c, Col22a1, Tmem169, Camsap3, Neurod1, Brinp2, Zbtb7c, Pgp, Lmo4, Nuak1, Dcaf6, Nkain2, Grb14, Zbbx, Pip5k1c, Ngb,
Plch2, Sec16b, Rtp1, Ovol2, Grin2a, Chrm3, Fam3c, Rspo2, Rspo3, Ehd3, Htr7, Hs6st3, Vstm2b, Cpne9, Casq1, Hecw1, Cadps2, Cngb3, Cabp1, Fam171a2, Stac2, Camk2n1, Syngr1, Vip, Sostdc1,
Sctr, Dpp10, Aldh8a1, Kcnn2, Adgra1, Rab37, Epb41l3, Adam19, Klhl14, Ptprt, Krt33a, Fgf9, Bhmt1b, Col26a1, Scrt2, Lrfn2, Slc2a6, Smyd2, N4bp3, Eif4e1b, Frs3, Fam163b, Pip4k2c, Sidt1, Fezf2,
Fam217b, Try5, Fbln7, Khdrbs3, Prep, Crtac1, Pkp1, Nudt4, Cntn5, Galnt14, Spmap2, Kcna2, Krt17, Hs3st2, Adtrp, Igsf9b, Fbxo27, Vwa5b2, Slc35d2, Lancl3, Septin6, Ptpn3, Anxa8, Gfra2, Gnaz,
Ywhah, Myrip, Chrna7, Dmrt3, Camk2d, Myh7b, Pou6f2, Basp1, Pter, Trpc5, Ffar4, Ubap1l, Abcg4, Inpp5j, Adam11, Mlxipl, Cdca5, Pik3r1, Ccdc177, Mylk3, Grp, Cntnap1, Osr1, Snx10, Kcnn1,
Pdia2, Kmo, Rac3, Necab3, Mpped1, Htr3b, Camk2a, Iglon5, Adcyap1, Sowahb, Sptssb, Wnt9a, Olfm1, Lrfn1, Prss16, Gfod1, Stx19, Scn3b, Cck, Akain1, Gng13, Adprhl1, Sbk1, Stmn1, Tmem191,
Sftpa1, Cerkl, Synj2, Diras1, Frem3, Atrnl1, Klc2, Cacna1i, Pkd2l1, Zdhhc22, Cdk18, Shroom2, Zdhhc14, Tafa2, Gpsm1, Fsd1, Cckbr, Myom2, Unc5a, Rtn4r, Hpcal1, Slc30a3, Rprm, Prkg2, Tshz3,
Kcns1, Dsg3, Gpr26, Npm3, Rasgrf2, Ssbp3, Sncb, Brsk2, Apba2, Dsc1, Npm2, Fabp3, Fam81a, Cux2, Scrt1, Dcbld1, Sfrp2, Kcnt2, Hsd17b13, Nrep, Klc1, Crhr1, Rxfp1, Ccdc85a, Cntn4,
Nectin3, Lsm11, Sema3c, Rtbdn, Pth2r, Smyd1, Bend6, Cldn4, Extl1, Aunip, Bcap29, Camkk2, Sema4f, Cacna1f, Ildr2, Kndc1, Kcnj6, Nptxr, Spmip1, Spag6l, Slc39a4, Bnip5, Hrk, Kcnc1, Map4k2,
Vsnl1, Mael, Doc2a, Lbhd2, Clstn1, Gpr162, Map1b, Shank1, Trpa1, Stx1a, Rhobtb1, Fabp7, Clstn2, Lynx1, Ccdc68, Prkar1b, Ppm1e, Kcnt1, Slc17a6, Ipcef1, Cbln1, Arhgef25, Htr2a, St3gal6, Foxd4,
Slc27a2, Mas1, Kcnip3, Abcc12, Adam32, Gpr68, Tppp, Slc26a4, Ntng2, Srcin1, Ptpn4, Uts2r, Myo5b, Gprin1, Mpnd, Col20a1, Rundc3a, Mapk10, Slit2, Cpne4, Vamp1, Nt5dc3, Barx2, Slc45a4, Cdk16,
Cdk14, Osbpl3, Sgcg, St6gal2, Dab1, Fbxw7, Spock1, Trpv6, Dagla, Tmeff2, Tinag, Themis, Ttbk2, Syngr3, Tuba1a, Hlf, Hapln4, Kcnj3, Atxn7l3, Pappa2, Ppm1h, Klk7, Miat, Prkce, Tmem200a,
Asns, Pnma3, Chst8, Rhebl1, Abra, Postn, Myo16, Nwd2, Slitrk4, Ppfia3, Sez6l, Creb3l3, Dhrs7c, Cldn16, Nova1, Pik3c2g, Fhod3, Fmn1, Satb2, Cdh10, Pak1, Slc5a11, Iqsec3, Rbfox3, Bend5,
P2rx2, Rab15, Sv2b, Tmem266, Retreg1, Bicdl2, Neurod2, Sstr3, Fyb2, Ifitm10, Cpeb1, Vwc2l, P2rx6, Epdr1, Ttc9b, Paqr4, Ecm1, Nrn1, Gnas, Fbxo40, Rasgrf1, Kcnmb2, Hdc, Abcc8, Ypel4,
Sstr1, Pvalb, Opn3, Cntn6, Trib3, Aff2, Sh3glb2, Lypd8, Tmem108, Wnt2, Tox2, Tmem200c, Rad51ap2, Mei1, Ccdc136, Krt83, Lrrc39, Klhl38, Pkp3, Frem1, Igsf21, Kcnv1, Tlcd3b, Grk3, Nell2,
Vstm5, Htr1a, Adra1b, Nanos3, Sult4a1, Tmem65, Scn1b, Arhgdig, Tdo2, Slc67a1, Slc4a8, Lin7a, Susd5, Lrfn4, Ptprk, Mast1, Pde1a, Satb1, Epha4, Col23a1, Fxyd6, Npas1, Ptger3, Slc44a5, Qpct,
Chrna4, Man1c1, Tnfrsf18, Phospho1, Sptbn4, Cntn3, Rftn1, Grin3a, Ube2e2, Ly6d, Arl4c, Rap1gap2, Slc38a8, Trip13, Meis3, Ppef1, Rhbdl1, Inka2, Lingo1, Cd101, Cdh13, Bdnf, Rbbp8nl, Tbc1d24, Tspan5,
Syndig1, Lrfn5, B4galnt3, Mamdc2, Dgkz, Nppa, Mchr1, Tmem268, Epha5, Cdc42se2, Rtn4rl1, Kcnb2, Tbkbp1, Popdc3, Tmem233, Fhl2, Galnt9, Bhlhe22, Hmgcr, Krt86, Gabra3, Hdac9, Shisa8, Fam131b, Gpr22,
Tox, Btbd3, Rtn4rl2, Slit1, Grik3, Hmgcs1, Tnfaip8l1, Tmem221, Sema5b, Otogl, Id2, Mettl21c, Rnf182, Galntl5, Kcnab3, Slc17a7, Nos1ap, Hs3st4, Ppfibp1, Tm2d3, Btc, Ybx2, Arhgap28, Trim3, Iqsec1,
Pip5kl1, Epha3, Slf1, Itga9, Prdm8, Pcdha5, Sertm1, Slc46a2, Vxn, Tgfbr3l, Slc22a14, Cdh22, Bhlha9, Kcnh3, Pcdh19, Tespa1, Oxr1, Nipal2, Tmem151b, Rimbp2, Ppp1r14c, Celf6, Pkdcc, Epn3, Pip5k1b,
Plpp7, Gabbr2, Grik1, Pdzrn4, R3hdm1, Mybphl, Cacng7, Tbr1, Tuba4a, Syn1, Cdkl1, Bean1, Pax7, Lrrc38, Spats2, Ncald, Serpinf1, Mybpc2, Vstm2l, Adcy1, Rab6b, Cenpf, Cfap206, St8sia5, Ret,
Sohlh1, Rgs6, Psmg3, Rasl10a, Mlip, Slco4c1, Bmerb1, Crhbp, Tollip, Garnl3, Nlk, Thrb, Nkd2, Ccnd2, Tuba1b, Ttc39c, Cacna1g, Glra3, Slc8a2, Slc25a22, Gria4
